Set: CPC007 A375 24H-BRD-K27630941-10.0
Species: Homo sapiens
Database: Enrichr library LINCS L1000 Chem Pert
Set type: genes differentially expressed after treatment with a drug or compound
Resource: https://clue.io/

Up-regulated or higher (94):
DBR1, GGCX, CASP6, NR4A3, CYP51A1, SMC1A, COPS8, NR3C1, CGA, FBXL12, GUCY1B1, CDK4, CYP2E1, KLK10, B9D2, PRPF18, DDX18, MAGED2, NRF1, DTL, ZSCAN12, FOXJ2, LAMB4, OR10J1, TMEM156,
DAPK1, SLC26A1, ARFGAP1, PRDM5, DUSP3, FBXO11, ABI2, JPT2, ZNF79, ZNHIT2, HMBS, AQP1, COMMD4, ANKMY1, AFF1, ZNHIT6, EPOR, KAT7, DCAF11, ITGB5, DECR2, ALDH3A2, PROM1, NR0B1, AMDHD2,
CAPRIN1, ATXN2L, ACBD3, APRT, TMT1A, CYLD, NR2E3, DCAF6, TBC1D1, RNF34, HUS1, KAZALD1, JAK2, APBA1, PTK2B, FAM120A, ALG8, CCR3, KRT31, ZNHIT3, KHDRBS3, MTERF3, SMYD3, SLC14A2, XK,
STK10, DMWD, ZSCAN16, ATP2A3, ZYX, TCF12, OPRM1, FZD9, ZZEF1, DHRS12, ZNF132, GUCY1B2, PVR, YIPF1, NR0B2, KLHL9, GPATCH1, KLHL27, RUVBL1

Down-regulated or lower (32):
- AK2 (adenylate kinase 2)
- AOAH (acyloxyacyl hydrolase)
- APOA1 (apolipoprotein A1)
- ATP8B2 (ATPase phospholipid transporting 8B2)
- BAZ2A (bromodomain adjacent to zinc finger domain 2A)
- BBS4 (Bardet-Biedl syndrome 4)
- CCNC (cyclin C)
- CGREF1 (cell growth regulator with EF-hand domain 1)
- CHML (CHM like Rab escort protein)
- CLDN18 (claudin 18)
- CLN5 (CLN5 lysosomal BMP synthase)
- CPS1 (carbamoyl-phosphate synthase 1)
- CRB1 (crumbs cell polarity complex component 1)
- DENR (density regulated re-initiation and release factor)
- EIF4EBP1 (eukaryotic translation initiation factor 4E binding protein 1)
- EPB41L1 (erythrocyte membrane protein band 4.1 like 1)
- FAM234B (family with sequence similarity 234 member B)
- FKBP1A (FKBP prolyl isomerase 1A)
- FXYD5 (FXYD domain containing ion transport regulator 5)
- GAS2 (growth arrest specific 2)
- GCAT (glycine C-acetyltransferase)
- KLK13 (kallikrein related peptidase 13)
- LOX (lysyl oxidase)
- MROH9 (maestro heat like repeat family member 9)
- MYO1F (myosin IF)
- NOP14-AS1 (NOP14 antisense RNA 1)
- NPAS2 (neuronal PAS domain protein 2)
- PIP4K2B (phosphatidylinositol-5-phosphate 4-kinase type 2 beta)
- RAB11FIP2 (RAB11 family interacting protein 2)
- SLC35F2 (solute carrier family 35 member F2)
- SLC37A4 (solute carrier family 37 member 4)
- TAF6 (TATA-box binding protein associated factor 6)
